Organism: Homo sapiens
Source: Enrichr library LINCS L1000 Chem Pert
Set type: genes differentially expressed after treatment with a drug or compound
Resource: https://clue.io/

Up-regulated or higher (31):
- ABAT (4-aminobutyrate aminotransferase)
- ABCA1 (ATP binding cassette subfamily A member 1)
- ADAM28 (ADAM metallopeptidase domain 28)
- AGRN (agrin)
- AKAP13 (A-kinase anchoring protein 13)
- ALDH3A2 (aldehyde dehydrogenase 3 family member A2)
- ALDH6A1 (aldehyde dehydrogenase 6 family member A1)
- ALPK1 (alpha kinase 1)
- ANK1 (ankyrin 1)
- ARID1A (AT-rich interaction domain 1A)
- ATP6V0C (ATPase H+ transporting V0 subunit c)
- BEND5 (BEN domain containing 5)
- BLOC1S1 (biogenesis of lysosomal organelles complex 1 subunit 1)
- CAST (calpastatin)
- CDC42EP1 (CDC42 effector protein 1)
- CREBBP (CREB binding lysine acetyltransferase)
- CREM (cAMP responsive element modulator)
- CYP2R1 (cytochrome P450 family 2 subfamily R member 1)
- DNAJB4 (DnaJ heat shock protein family (Hsp40) member B4)
- EHD3 (EH domain containing 3)
- FBXO21 (F-box protein 21)
- FOXD2 (forkhead box D2)
- GYPA (glycophorin A (MNS blood group))
- HESX1 (HESX homeobox 1)
- MTCL1 (microtubule crosslinking factor 1)
- PCGF3 (polycomb group ring finger 3)
- PCMT1 (protein-L-isoaspartate (D-aspartate) O-methyltransferase)
- PHGDH (phosphoglycerate dehydrogenase)
- PPP1R12B (protein phosphatase 1 regulatory subunit 12B)
- PPP1R7 (protein phosphatase 1 regulatory subunit 7)
- SRSF11 (serine and arginine rich splicing factor 11)

Down-regulated or lower (20):
ABHD4, AGK, APMAP, APOC4, ASH1L, ATP2A3, ATXN2L, BAX, CDC14B, DPYD, ENPP1, HLA-DRA, HOOK2, IGF2R, IGFBP1, KYAT3, L1CAM, MAP7D1, TMEM230, ZNF862

Gene list: CPC009 VCAP 6H-celecoxib-10.0
